Gene set: GSE145790 0 V 1 BRUCEANTIN HUMAN
Species: Homo sapiens
Database: Enrichr library RummaGEO DrugPerturbations 2025
Study: GSE145790
Set type: genes differentially expressed after treatment with a drug or compound
Resource: https://rummageo.com/

Up-regulated or higher (1105):
AARSD1, AASDH, ABCA4, ABHD13, ABLIM1, ABRAXAS2, ABTB2, ACAA1, ACAD11, ACHE, ACP2, ACTA2, ACTL10, ACTR8, ACVR1, ADM2, ADO, ADPRH, ADPRS, AEBP1, AFF1, AFF2, AFF4, AFTPH, AGFG1,
AJUBA, AKAP10, AKAP12, AKIRIN1, AKIRIN2, ALAS1, ALKBH1, ALKBH3, ALKBH8, ALS2, AMBRA1, AMOTL2, AMPD3, ANAPC10, ANK3, ANKRD13C, ANKRD22, ANKRD26, ANKRD42, ANOS1, ANTXR2, ANXA2, ANXA7, AP5B1, AQP3,
AREG, ARFGAP2, ARFGEF1, ARHGAP42, ARHGAP5, ARHGEF3, ARHGEF38, ARID5A, ARL14EP, ARMH3, ARPIN-AP3S2, ARRDC3, ARSJ, ASAH1, ASAH2, ASB6, ASB8, ASCC1, ASCC2, ASCC3, ATF3, ATF4, ATF6, ATG101, ATG14,
ATG3, ATG4B, ATOSA, ATP10D, ATP11B, ATP13A4, ATXN1, ATXN1L, ATXN7L1, AUP1, AVPI1, BACE2, BAK1, BCAS2, BCL2L10, BCL3, BCL9L, BCO1, BEST1, BICC1, BICRAL, BIRC2, BLTP3A, BLTP3B, BLZF1,
BMP2, BNIP1, BRD10, BRD2, BRIX1, BTBD3, BTG2, BTN2A2, BZW1, C19orf44, C1QTNF9B, C2CD4B, C2orf42, C8orf33, CAB39, CACNA1D, CACNB2, CAMK1, CAPN2, CARS1, CASP9, CBLL1, CCAR1, CCDC142, CCDC174,
CCDC184, CCDC22, CCDC30, CCDC50, CCDC59, CCDC7, CCNK, CCSER1, CDAN1, CDC14A, CDC26, CDC42EP1, CDC42EP3, CDK13, CDK20, CDK8, CDKN1B, CDKN2B, CDPF1, CDR2, CDV3, CDYL, CEACAM18, CEBPB, CEBPD,
CEBPG, CEP104, CEP290, CERK, CFAP184, CFAP263, CFLAR, CGB3, CHAC1, CHGA, CHMP4B, CHRND, CIRBP, CLBA1, CLCF1, CLDN1, CLK3, CMTR1, CNKSR3, CNST, COG1, COG4, COL19A1, COL1A1, COMMD3,
COMMD3-BMI1, COPS5, COX19, CPEB4, CPSF2, CREB3L4, CREB5, CREBBP, CRY1, CRY2, CSAG3, CSF3, CSGALNACT1, CSGALNACT2, CSNK1D, CSNK1G1, CTNNBL1, CTTNBP2NL, CUL5, CWC22, CWC27, CXorf38, CYB5D1, CYB5R4, CYLD,
DAAM1, DCAF10, DCAF5, DCP1A, DCP1B, DCTN2, DCTN4, DDB2, DDIT3, DDRGK1, DDX1, DDX20, DDX27, DDX47, DDX56, DDX60L, DEF6, DHRS12, DHX16, DIO2, DLG5, DMAC2, DMAP1, DNAJA4, DNAJB12,
DNAJB2, DNAJC1, DNAJC2, DNALI1, DNMBP, DOHH, DOK6, DRG2, DSC3, DST, DTNA, DUSP10, DUSP11, DUSP12, DUSP16, DUSP28, DUSP4, DUSP6, DUSP8, DVL3, DYNC1LI1, DYNLL1, DYRK1A, DYRK4, DZIP3,
ECPAS, EDN1, EFCAB6, EFHB, EFS, EGLN1, EIF1, EIF2AK4, EIF2B2, EIF2B4, EIF2B5, EIF3G, EIF4G2, EIF5, EIF6, EIPR1, ELF3, ELOA, ELOF1, ELSPBP1, EMC1, EMC3, EMC7, EMD, EMG1,
ENC1, EPAS1, EPB41L5, EPS15L1, ERCC4, ERN1, ERRFI1, ESS2, ETAA1, ETFRF1, ETS2, ETV6, ETV7, EXOC7, EXOSC1, EXOSC10, EXT1, F13B, FAF2, FAM114A2, FAM13A, FAM149B1, FAM161B, FAM168B, FAM177B,
FAM47E-STBD1, FAM50A, FAM50B, FAM53C, FAM90A11, FAM90A23, FARS2, FBRS, FBXL19, FBXL5, FBXO22, FBXO28, FBXO42, FBXO6, FBXW4, FBXW8, FEM1B, FEM1C, FKRP, FLII, FLRT3, FOSL2, FOXO3B, FOXP1, FRK,
FRMD4B, FRS2, FSIP2, FST, FTSJ3, FZD5, GADD45G, GALNT8, GARIN5A, GASK1A, GATA6, GBP2, GCC1, GDF15, GDNF, GFER, GIT2, GLCCI1, GOLGA3, GOLGA4, GOLPH3, GORASP1, GOSR1, GPATCH2L, GPATCH4,
GPATCH8, GPCPD1, GPKOW, GPN2, GPR137C, GPR65, GPRASP2, GPS2, GREM2, GRIK5, GRIN2D, GSN, GTF2E1, GTF2H1, GTF2H2, GTF2IRD2B, GTPBP10, GTPBP8, GYG1, H1-3, H2AC11, H3-3B, H3C13, HAPSTR1, HARBI1,
HARS1, HAX1, HBEGF, HBS1L, HCN4, HDAC4, HECTD4, HEG1, HEXIM1, HEXIM2, HIVEP2, HMCN1, HOMER1, HOXC13, HRAS, HSF1, HUS1, ICA1, ICA1L, IDH3B, IFNLR1, IFRD1, IFT22, IFT43, IFT46,
IFT54, IFT57, IFT81, IGHMBP2, IL17RE, IL6R, ILDR1, INPP1, INTS12, INTS15, INTS6, IRAK2, IRF2BP2, IRF6, IRS2, IRX4, ISG20, ITCH, ITGAL, ITPRIPL2, ITSN2, JADE1, JAK1, JAK2, JUN,
KANSL3, KARS1, KAT5, KAT6A, KATNIP, KCTD1, KDM2A, KDM5C, KDM6B, KHNYN, KIAA0513, KIDINS220, KIF5C, KLB, KLF4, KLF6, KLHL11, KLHL13, KLHL20, KPNA4, KRT18, KRTAP5-1, LAMA4, LAMC2, LANCL2,
LATS2, LCAT, LEMD2, LENG1, LGALS12, LGALS9C, LGR4, LHB, LHX5, LIF, LIG4, LIN37, LMLN, LNX2, LOC102724428, LONRF3, LPXN, LRATD1, LRCH3, LRRC31, LRRC37B, LRRC41, LRRC43, LRRC8E, LRRIQ1,
LTV1, LUZP1, LY6H, LYPLAL1, MAGI3, MAIP1, MAML1, MAMLD1, MAP1LC3A, MAP1LC3B, MAP2K3, MAP3K10, MAP7, MAP7D1, MAPK8IP1, MARK2, MARK3, MBD4, MBD5, MBNL2, MCTS1, MDM2, MED10, MED13, MED27,
MED29, MED6, MED8, MEF2A, MEF2D, MEIS1, METTL14, METTL16, METTL22, METTL5, METTL6, MEX3C, MIA3, MICAL3, MID2, MIEN1, MINDY2, MIOS, MISO1, MISP, MIX23, MKLN1, MKRN2, MKS1, MMP10,
MORN2, MOSPD1, MRPL37, MRPL40, MRPL46, MRPL47, MRPL54, MRPL58, MRPL9, MRPS11, MRPS17, MRPS18A, MRPS18B, MRPS18C, MRTFA, MSL2, MSL3B, MTLN, MTMR3, MTMR9, MTRF1L, MTX3, MUC4, MUC5AC, MYL5,
MYL6, MYLIP, MYNN, MYO1B, MYO1E, MYO5A, MYO5B, MYO5C, MYO7A, MYOZ2, N4BP2, NAA10, NAA30, NAMPT, NAP1L3, NAT8, NBPF1, NBPF11, NBPF12, NCKAP5, NCOA1, NCOA7, NDEL1, NEDD4L, NEDD9,
NEK10, NEK9, NEUROD4, NEXMIF, NFATC3, NFKB1, NFKBIL1, NFU1, NID2, NIFK, NIP7, NLGN4X, NLRP13, NOC4L, NOL12, NOL6, NOL7, NOP14, NOSTRIN, NR2F2, NR3C1, NRBP1, NRK, NRP1, NSFL1C,
NSMCE3, NSUN4, NSUN5, NT5C, NTN4, NUB1, NUDT17, NUFIP1, NUMB, OAZ3, OGFOD1, OPTN, OSBPL10, OSBPL9, OSGIN1, OTUB1, OTUD7B, OVCA2, P2RX4, PABIR1, PAF1, PAK1IP1, PALLD, PALMD, PAPPA2,
PARL, PARP3, PARP8, PBDC1, PBX2, PCDH1, PCID2, PCLO, PCM1, PCNX2, PDCD2L, PDCD7, PDE12, PDE2A, PDE4B, PDE9A, PDLIM3, PDRG1, PEF1, PER2, PFDN1, PGAM2, PHC3, PHF2, PHF20L1,
PHLDA3, PHLDB3, PHLPP2, PHYKPL, PI4KB, PIK3R1, PKN2, PKNOX2, PLEKHH2, PLEKHM2, PLEKHM3, PLK3, PLPP3, PLRG1, PLXDC2, PMP22, PMS2, PNKD, PNO1, POLD4, POLG2, POLK, POLR1H, POLR2C, POLR3D,
POTEG, POU6F2, PPCS, PPM1D, PPP1R11, PPP1R15B, PPP1R2, PPP1R7, PPP2CB, PPP2R2A, PPP2R5A, PPP2R5B, PPP3CC, PPP4R3A, PPP4R3B, PQBP1, PRKAA2, PRKAB1, PRKAG1, PRKD1, PRKN, PRKRIP1, PRPF38A, PSD3, PSMC1,
PSMC4, PSMC5, PSMD4, PSMD5, PSMD6, PSMF1, PSMG3, PTEN, PTHLH, PTP4A1, PTPN14, PTPN21, PTPRK, PUS10, PWP1, PWWP3B, PXDC1, QRSL1, R3HCC1, R3HCC1L, RAB24, RAB30, RAB32, RAB39B, RAB9A,
RABGEF1, RAD54L2, RALGAPA1, RALGAPB, RAP2B, RAPGEF2, RASAL2, RASSF1, RBAK-RBAKDN, RBKS, RBM11, RBM18, RBM42, RBM5, RBMS2, RELA, REPS1, RETSAT, REXO4, RFFL, RFPL2, RGPD1, RGPD8, RHBDD2, RHOB,
RHOBTB1, RHOC, RHOH, RHOU, RIC1, RIN2, RIOK1, RIPK4, RNASEL, RND1, RNF103, RNF146, RNF150, RNF169, RNF181, RNF19A, RNF19B, RNF40, RNF6, RP9, RPAP1, RPAP2, RPF1, RPP38, RPS19BP1,
RPS27L, RPUSD3, RRN3, RRP36, RSL1D1, RTCB, RTF2, RUNDC1, RUNDC3A, SAMD4A, SAMD8, SAP30BP, SARS1, SAT2, SCAF1, SCAF4, SCGB2B2, SCRN1, SCYL3, SDCBP2, SDR42E1, SDSL, SEC13, SEC14L2, SEC23IP,
SEC24B, SEC62, SEMA3B, SEMA3E, SEPSECS, SERHL2, SERPINB8, SERTAD1, SESN2, SETBP1, SF1, SF3B2, SFRP4, SGIP1, SGPP1, SGSM1, SH3GLB1, SHC2, SHC4, SHLD1, SHOC2, SHROOM1, SHROOM3, SHTN1, SIAH2,
SIGLEC14, SIPA1L2, SIRT1, SLAIN1, SLC12A4, SLC16A9, SLC17A4, SLC22A3, SLC25A45, SLC38A1, SLC38A3, SLC3A2, SLC41A2, SLC4A1AP, SLC7A6OS, SLC9A8, SLC9D1, SLCO1B3, SMARCAL1, SMIM31, SMOX, SMPD1, SNAPC1, SNPH, SNW1,
SNX11, SOS2, SPAG9, SPATA18, SPATA7, SPATS2L, SPECC1L, SPOCK2, SPRED2, SPRTN, SPTSSB, SQSTM1, SRFBP1, SRP68, SRPK2, SRSF4, SRSF8, STAT4, STBD1, STMN4, STX16, STXBP2, STXBP5L, SUGP1, SUPT20H,
SUPT7L, SURF6, SVIL, SWI5, SYBU, SYMPK, SYS1, SYTL2, TAF3, TASOR, TATDN1, TBC1D22B, TBL2, TBP, TCEANC, TCF12, TCHH, TCIM, TDP2, TERF1, TET2, TFAP2A, TFCP2L1, TFE3, TFIP11,
TFPT, TGFB2, TGFB3, THBS4, THNSL2, THSD4, TIMM17B, TIMM29, TIPARP, TLE1, TMEM11, TMEM128, TMEM131, TMEM184A, TMEM185A, TMEM222, TMEM26, TMEM265, TMEM45B, TMEM62, TMEM79, TMEM87A, TMF1, TMPRSS4, TMSB4X,
TNFAIP3, TNFAIP8L2-SCNM1, TNFRSF12A, TNFSF15, TNIK, TNPO1, TNRC18, TNRC6C, TOGARAM1, TOP3B, TOX, TOX3, TOX4, TP53RK, TRAPPC14, TRAPPC6B, TRAPPC8, TRIAP1, TRIM26, TRIM39, TRIM40, TRIM46, TRIP4, TRIP6, TRMT10B,
TRMT13, TRMT1L, TRMU, TSC22D1, TSC22D2, TSPAN19, TSSC4, TTC4, TTC9C, TTPAL, TUBB2A, TUBE1, TUBG2, TXNDC9, TXNL4B, TYW5, UACA, UBAP1, UBE2D2, UBE2Z, UBQLN1, UFL1, UGDH, UNC5D, UPF3B,
UPP1, UQCC4, URGCP, USP24, USP36, USP38, USP43, USP47, USP54, USP8, UTP6, UVRAG, VAV1, VEGFA, VPS11, VPS25, VPS37A, VPS50, VPS8, VWA3A, VWA7, WAPL, WASHC3, WDR20, WDR45B,
WDR5B, WDR7, WDR73, WDR74, WHAMM, WHR1, WNK1, WNK4, WWC2, XPC, YAE1, YBEY, YKT6, ZBED5, ZBTB2, ZBTB21, ZBTB40, ZBTB49, ZC2HC1C, ZC3H14, ZC3H18, ZC3H6, ZC3HC1, ZCCHC4, ZCWPW1,
ZDBF2, ZDHHC1, ZDHHC11B, ZFAND2B, ZFP36, ZFP36L1, ZFYVE1, ZHX2, ZKSCAN2, ZKSCAN5, ZKSCAN8, ZMAT5, ZMYND8, ZNF112, ZNF133, ZNF134, ZNF160, ZNF17, ZNF227, ZNF26, ZNF260, ZNF304, ZNF319, ZNF329, ZNF335,
ZNF343, ZNF346, ZNF37A, ZNF391, ZNF410, ZNF415, ZNF418, ZNF420, ZNF425, ZNF426, ZNF433, ZNF44, ZNF45, ZNF460, ZNF467, ZNF471, ZNF513, ZNF518A, ZNF532, ZNF543, ZNF561, ZNF562, ZNF568, ZNF585A, ZNF586,
ZNF592, ZNF593, ZNF594, ZNF597, ZNF609, ZNF613, ZNF619, ZNF623, ZNF628, ZNF641, ZNF649, ZNF727, ZNF768, ZNF777, ZNF783, ZNF79, ZNF790, ZNF844, ZNHIT2, ZP2, ZRANB2, ZRSR2, ZSCAN21, ZSCAN29, ZSCAN30,
ZXDA, ZXDB, ZXDC, ZYX, ZZZ3

Down-regulated or lower (1074):
HELLS, MCAT, ZNF771, TMEM41B, SDHC, PWWP3A, ACAD10, TMEM64, SUOX, PCLAF, NEGR1, FBL, SNX5, MYCL, ADH1A, GINS1, CALCOCO1, WIPI1, CALD1, MAPK8, GMCL1, DBI, SNRPE, SLC16A2, DPYSL5,
HNRNPA2B1, SNRPA, ODAD2, PARVA, SYCE1L, PRKCA, RPL38, PDIA4, SND1, SIAE, NONO, IFT140, IGSF9, HMGN1, LYPD6, TMEM52, SLC6A17, GLYAT, TIMM21, MTPN, MYCBP, HBA2, LGI2, TMEM107, COASY,
ST6GALNAC4, PABPC1, MYC, RAD54B, SHANK3, IGSF8, PLA2G7, GATD3, ILF3, HSP90AB1, SLC29A1, LBR, ZNG1A, MRPS27, DSN1, RAI1, GLYR1, FTL, FOXRED2, TIPIN, C1QBP, FGFR4, TUBA3D, PRR27, ANO6,
CDC6, EPB41L2, FLVCR1, LMNB1, NDUFS2, BPHL, SLC4A2, SLC25A10, IVNS1ABP, ORC6, APEX1, GCA, DLAT, AKAP5, NUP62CL, NASP, GDF11, RMI2, PPM1N, GCSH, SHKBP1, ZNF710, C2CD5, MATK, PRDX1,
FGFRL1, ADD3, UHRF1, ALDH2, PCSK1N, GPR137B, UBE2V1, RPL23, ADRB2, PEDS1, TXN2, HRH3, DCK, HSDL1, EFEMP1, AGPAT3, DOK1, MSH2, GIT1, SLC25A15, FAM234B, CDH19, NCAPD2, TUBGCP4, COQ8A,
ELOVL6, C6orf89, EFHD1, RBBP4, KCNN1, TRAP1, ACVR2B, ATP2A2, GINS3, WDR59, SV2A, PDK2, SSR2, HIBADH, HNRNPUL1, NSDHL, ERICH1, LAPTM4B, CALU, TMEM163, RIDA, BLMH, DARS2, SLC37A3, GLB1L2,
ACSL4, PIGN, PDIA5, EZH2, PLD3, ANXA5, CD320, DDAH1, SLC16A10, RFC2, GAS2L1, ARPC1A, SLC25A3, IGF1, ZDHHC13, ALG8, MGST2, SLC17A7, IMPA2, GSTM4, B4GALT5, KIF14, TALDO1, RCC2, FOXM1,
KCNMA1, PROS1, NRTN, PCSK9, NR2C2AP, TPD52L1, SPTLC2, FNDC10, TOPBP1, SLC20A1, PRDX4, PRMT7, QARS1, SSR4, ROBO1, IGFLR1, MPP7, ERICH2, MLEC, SYTL4, APLP2, SPINT1, IL17RB, PARVB, KLF15,
DDOST, TIMM8B, PDIA6, CDK4, ARRB2, GPR160, TDRD9, HLTF, IARS2, SLC7A8, IGFBP5, SMAD6, TSPAN13, CDCA4, PSTPIP2, AIG1, DAND5, CYB5A, GMNN, CBX3, KLKB1, GPAT2, LGMN, KLK4, DNAJC3,
ACACA, NSG1, FANCD2, TMEM160, GRIN3A, ALYREF, RPL12, C1orf174, MGAT5, KANK2, IDH2, CBLN2, FAM171A2, PHEX, BANF1, SDC2, DDC, MESP2, RAD21, COX7B, RPL22L1, PGAM5, COL14A1, SORBS1, HYOU1,
APEX2, AUTS2, HBE1, SOSTDC1, COX6C, RPL10A, PIR, BRIP1, CCNG2, STK39, RHEBL1, MAGED1, NCAPG2, SPIDR, HSPA5, KLHDC3, E2F8, MNS1, ABAT, CLPTM1L, NHSL3, SNRNP70, IPO5, TSPAN7, FKBP5,
YBX1, EPB41, ATP13A3, VASH2, LRRC3, TEX15, HSPE1, RPRML, MSL3, RPN2, AGPAT5, CEP85, CLPTM1, LDHD, CASTOR2, B3GLCT, ZBTB7A, SPG21, GNA11, JAG2, MACIR, MANF, SLC35B2, TMEM54, CLN6,
C1GALT1C1, MMUT, MAGEA1, RAB17, POU3F3, PTMA, SH3GL1, PGK1, ACSS2, PCYT2, SUDS3, PPP2R3B, PANK1, PGAM4, PRR16, SDF4, CENPQ, GK, YWHAB, DIRAS1, TMED10, LTBP4, LRRCC1, CD9, NDUFA1,
PLEKHG2, CHRNA5, ANKRD9, ARL6IP5, ETFDH, PRPS2, PAIP2B, SGK3, TRMT2B, FAM114A1, TECR, METTL21A, MEGF9, SAMD1, OBSCN, GGT1, TICRR, PPIB, HNRNPAB, CNTNAP2, ADAM11, SLC39A11, GGH, COLGALT1, ACP3,
QRFPR, STXBP6, TK1, ICAM5, TMEM143, STARD3NL, ACADSB, MFSD1, OSTC, UBE3C, RPL3, PPP1R14B, SNRPD2, CCDC15, CCND3, DOK4, CAMK4, PARP1, TRPM7, SLC35E2B, NCS1, DCAF11, ARPC5, NIF3L1, RRM1,
EFHD2, MFSD2A, SUMF1, SFI1, GGT7, CNN2, PEMT, MICU1, LTA4H, MXI1, OXCT1, GLRB, ACADM, NADK, KCNAB2, RARB, ZBTB45, TMX1, CCM2, TMEM80, CDK2, FDPS, NPTX1, TCFL5, KDELR2,
NPM3, ELOVL7, N4BP3, SCD, EPB41L1, SIN3A, PIAS2, MYO19, LRIG1, PRKX, MVD, FBLN1, CHEK1, CILP2, TBL1X, PLEK2, CHMP1A, GINS4, EFCAB14, BCAT2, SOD2, LONP1, AMN, CARM1, POLR1A,
ERLEC1, RANBP1, DNAJB11, ANK1, ABHD3, LRRC20, GAA, HAVCR1, SLC25A1, TCIRG1, LSM4, RECQL4, SLC2A8, REEP6, POLR2K, UBE2T, SYT4, CENPV, CHST9, FUCA1, DONSON, NES, FOXN3, PRKCSH, TMEM50B,
GART, CD81, RFC3, SLC5A5, TUFM, EMP2, CUTA, HADH, FEN1, TRHDE, EDEM1, SKA3, CALM3, PDLIM1, PPP1R13L, SMPDL3A, HIRA, LDHB, MELTF, CARHSP1, CS, DOK7, PTGR3, WDR76, CAPZB,
BUB1B, TRMT112, TEAD4, RCC1, ATPAF1, MINDY4, WIPI2, PRDX3, FA2H, SGCZ, ZNF667, E2F1, TFDP1, SLC44A2, STX2, PCDHAC2, CLPB, GLRX, MCM5, CBX1, PECR, POLD1, USF2, PCNA, MAP2K6,
KCNQ2, RALY, DSCC1, IGFBP3, ESCO2, SUMF2, CABLES2, GMDS, KCNS3, MTFP1, OGDHL, GP1BB, TFRC, ADIPOR1, SUN1, GNE, SLC27A5, GABRQ, BAIAP2L1, HMGB3, PAPSS1, MED9, PCYOX1L, MCCC2, NPTN,
SCGB1D1, PREX2, TONSL, TM9SF2, MTA1, CYB561A3, RECQL, FKBP1A, ITPR3, B4GALNT1, PHF13, PHTF1, TOMM22, TMT1A, ERG28, PRKAR2B, ABHD14B, RAD51, CCNE1, METRN, ZDHHC6, CTSA, DCP2, TTC3, DHCR7,
SHMT1, TUSC3, CYB5R3, DBN1, WEE1, MCM6, TNS1, YBX3, GOLIM4, CKB, BRCA1, MUSK, EIF5AL1, FANCG, L2HGDH, MCM7, HDAC11, SLC68A1, DBF4, CNOT6, SSBP3, PRDX5, FKBP8, FKBP10, CLNS1A,
FOXK2, C9orf40, DDX39A, VEPH1, SEMA3F, ZNF519, NTAQ1, SEL1L, MRPL16, RBM38, UQCR10, PDIA3, CST3, RPL39, NR2F6, CMIP, NLN, SRD5A1, ARHGDIA, IFITM2, SLC16A1, GLB1, NME1, HMG20B, ACSM3,
SFXN1, CHKA, STMN1, PLCXD1, ALDH1B1, NSD2, UCK2, RUMY4, TIMELESS, RARRES2, HAPLN2, EBPL, SH3BGRL, ALDH18A1, BEND3, BCAT1, PPIF, NEURL1, OXA1L, ADSS2, AK7, SDHA, SLC25A6, MCM3, ERO1A,
U2AF2, CHCHD1, FKBP4, HAPLN3, MCM4, KDELR1, OPN3, CYP51A1, RPN1, MAL2, GHDC, ACYP1, LSM2, PNPLA2, WDR19, ATAD2, DHFR, MND1, POLE3, MIPEP, GGA2, FBXO25, EXO1, KCNMB4, WDR5,
ARL5A, CCDC77, P4HB, LY6E, KCNK2, STARD4, SEPTIN1, SPCS3, WDR31, PRKAG2, SH3D19, GNG4, BACC1, ANXA11, DZIP1, ATP5PB, HMGCS1, TRAPPC2, SFTPA2, RHOA, CACNB3, SDF2L1, AP2A1, TMEM196, UBR7,
EDA, TMBIM6, MMS22L, XRCC2, CDK18, CSPG5, ANP32B, GFM2, ATP5F1A, EMID1, DHCR24, SLC25A53, CTSD, HIGD2A, CDS2, C1orf159, C4orf46, TOMM5, TDRD6, NADK2, GFY, ABTB1, ASF1B, RPS6KA5, SSX2B,
TUBB, FBF1, AZGP1, BZW2, EXTL2, ZFTA, SUMO1, HMGN5, GPM6B, NUCB1, CMC2, KHSRP, ADISSP, RTN3, BMF, PHGDH, PDK3, CDC45, DPYSL2, ENTREP3, XPOT, FYRD1, MBOAT7, DGAT2, CLYBL,
TUBA1B, MEGF8, RAB7A, CASP2, RPS24, ZNF813, NPM1, KLK2, TMEM60, TSPAN14, UAP1, SMARCC1, RFC4, SPATS2, KCNH4, SOAT1, PLOD3, GHITM, SLC43A3, FKBP2, SRPX, DHODH, NUCB2, CHRM4, ASB9,
PIM2, ADIPOR2, PAICS, CDC42EP4, HNRNPA1L3, ATP1A3, PBK, SH3PXD2A, SLC17A5, ACADS, PTDSS1, LMBR1, ZNF726, VMA21, SLC33A2, MTARC1, EIF4EBP2, NFS1, CEP162, UNG, GMPS, LPCAT1, ZNF367, MYBL2, DPYSL3,
CYP2C8, FAM81A, MAOA, GINS2, SLC35E1, GPRIN1, KIFC1, RNF138, DLGAP3, DNA2, NDUFB6, PROC, MOSPD3, MRPS35, POU6F1, PROCR, MTHFD1, ACTR6, TYMS, SREBF1, GCDH, SECISBP2, POLA1, HBQ1, SLC25A23,
SPEGNB, ELOVL5, KIF11, PKIB, CLSPN, GPBP1L1, CERS2, TNFAIP8, PNCK, SOD1, ANXA6, LAMP1, MYLK, PGRMC1, GLT8D1, SAMHD1, PGAP4, COL4A4, MCM10, NUP85, SDHD, LRPPRC, SLC40A1, TBC1D20, TOMM20,
PLOD2, GATAD2A, ARHGEF9, CACYBP, PEBP1, CPNE7, SERPINI1, CSRP2, FTO, PLPP1, LACTB, STEAP1, NT5DC2, CNIH1, ERP29, CTSH, TXNL4A, FBRSL1, NUDT6, PCDHGB1, SLC16A7, TMEM97, MICA, APAF1, PTH2,
NELL2, SURF4, SPTB, EXOSC5, FDFT1, GNPDA1, IFT80, CAMKV, NAP1L1, SQLE, CRELD2, MYO9B, C12orf75, HACD3, MACROH2A1, TMEM50A, TRUB2, ALDH4A1, TMEM230, AIFM1, ULK1, KREMEN1, MEX3D, UGT8, ZDHHC18,
TOMM6, SLC37A4, CALR, RBFA, SSRP1, GJA1, DNASE2, PAXIP1, HAUS4, EIF4A3, RNF157, MSH6, DERL1, CENPU, IDI1, CHEK2, ERP44, PGAP2, MSMO1, VPS72, NHERF1, GGCT, FOXRED1, ZGRF1, OGDH,
STAU1, RPS4Y1, B4GALT2, SEMA3G, SLC44A1, H3-3B, E2F2, FIBCD1, DEPDC5, FABP5, DERL3, ALDH3B1, ADARB1, CHODL, PIGS, COA1, AMOT, GRAMD4, CENPH, BRAT1, GLDC, SREBF2, HMGCR, CCDC134, CCKBR,
IMMT, NDUFAB1, NUTF2, DAZAP2, UQCRH, DNAJC9, CRYBG1, PLEKHB1, TMED7, SNRPD3, ATP6AP2, SLFN11, PIGU, IGFBP2, PAQR8, MYCBP2, STRIP2, HLA-DQB2, ELL2, BPGM, VASH1, SUCLG2, POLE2, NAP1L4, MCUR1,
HMGN3, GRN, INCENP, NBPF15, LAPTM4A, CHAF1A, CCNA2, TSFM, KHK, PFN2, LDLR, CPT2, SNCA, IVD, CHAF1B, TRIR, PLEKHO1, ADGRL1, NDRG2, GHR, DUT, PCCB, SNX10, CHPT1, E2F3,
TMEM123, WWOX, MFGE8, IGF1R, SPCS2, CTDSP2, OAF, HDAC1, CISD2, CNIH2, DCBLD1, NMU, GPLD1, VOPP1, ACLY, GPR157, PTPN3, CPSF6, TCP11L1, TMEM144, MAD2L1, TDP1, SP8, HADHB, PAX8,
S1PR5, TPT1, FUNDC2, TMEM63B, DTL, SNRPB, IFNAR2, PDCL, SCLY, MVK, CKMT1B, ACO2, FKBP7, SMYD2, SLC75A1, ALDH6A1, UBB, TMED2, SSX2, CHST12, UBXN8, EMC10, CADM2, AACS, INSIG1,
MMP12, DCAKD, RPIA, HNRNPA1, CANX, KLHL2, HDGF, CARS2, ZNF695, NRGN, SLC41A3, DBNDD1, FECH, HSP90B1, SNX1, SLC5A6, LPCAT3, NXPH4, C1orf115, ITM2C, HMGB1, COMMD4, GCNT1, RNASEH2C, ATF6B,
HPRT1, MPZL2, MAT1A, CMAS, CBX5, ACAA2, LMNB2, SLBP, HADHA, TRIM28, ADA2, GID8, VSIG2, BLM, OAS3, MSTO1, ATP6V0C, RTKN2, NEMP2, CIAO2A, TM7SF3, EIF2S3, RCAN2, POLA2
